# Riluzole hydrochloride_LoVo

Organism: Homo sapiens
Source: Harmonizome dataset Tahoe Therapeutics Tahoe 100M Perturbation Atlas
Set type: drug perturbation
Association: gene-drug perturbation associations by differential expression of gene following drug perturbation
Measurement: gene expression by RNA-seq

Riluzole hydrochloride perturbation in LoVo cell line (Tahoe Therapeutics)

Increased expression (100):
EEF2, KRT8, KRT18, LOC112694756, MYH9, HNRNPA1, MPRIP, HLA-B, RPL3, SRRM2, TNIP1, ANXA11, EEF1G, KMT2D, FAT1, TMSB10, ITGB4, HSPA9, MT2A, ARGLU1, RPS19, POTEF, PCBP2, ACTG1, NONO,
KCNK1, RPL37, TNRC18, RNF145, SLC6A20, KTN1, PRRC2C, NCOR2, BCL2L1, LDHA, YBX1, ESYT2, EPHA2, PKM, PRKDC, RPL36, SET, S100P, MUC13, HLA-C, TPM3, HLA-A, EIF4G1, BHLHE40, SON,
NOLC1, MGAT5, PLEC, SFPQ, WWOX, FTH1, PRELID3B, SEPTIN2, NFKBIZ, RNF43, MINK1, VEGFA, RREB1, RPS14, IFITM3, NUMA1, MTHFD2, NDRG1, B2M, SERPINB1, RIMKLB, YBX3, HRNR, CALM1, WWC1,
PFN1, CD9, CD46, DOCK5, MACROH2A1, HNRNPH1, CHD1, ASPH, IFI27, CNBP, UBE2E1, FTL, SREK1, APOL2, TPI1, HNRNPU, PPFIBP1, RPS27, MT1X, GIGYF2, SLK, DIAPH1, DBN1, ARID1A, TUBA1B

Decreased expression (100):
- EPS8 (EGFR pathway substrate 8, signaling adaptor)
- CD55 (CD55 molecule (Cromer blood group))
- HSPA5 (heat shock protein family A (Hsp70) member 5)
- TPT1 (tumor protein, translationally-controlled 1)
- GAPDH (glyceraldehyde-3-phosphate dehydrogenase)
- GMDS (GDP-mannose 4,6-dehydratase)
- LMO7 (LIM domain 7)
- ZSWIM6 (zinc finger SWIM-type containing 6)
- SLCO1B3-SLCO1B7 (SLCO1B3-SLCO1B7 readthrough)
- MYO1E (myosin IE)
- VCL (vinculin)
- MDM2 (MDM2 proto-oncogene)
- ANXA2 (annexin A2)
- PTPRK (protein tyrosine phosphatase receptor type K)
- PTPRB (protein tyrosine phosphatase receptor type B)
- HSP90B1 (heat shock protein 90 beta family member 1)
- ZC3HAV1 (zinc finger CCCH-type containing, antiviral 1)
- INTS6 (integrator complex subunit 6)
- ARIH1 (ariadne RBR E3 ubiquitin protein ligase 1)
- PTPRR (protein tyrosine phosphatase receptor type R)
- SLCO1B3 (solute carrier organic anion transporter family member 1B3)
- IL1RAPL1 (interleukin 1 receptor accessory protein like 1)
- CATSPERB (catsper channel auxiliary subunit beta)
- TAS2R14 (taste 2 receptor member 14)
- RPL34 (ribosomal protein L34)
- FRMD5 (FERM domain containing 5)
- EXT1 (exostosin glycosyltransferase 1)
- RIGI (RNA sensor RIG-I)
- SEC31A (SEC31 homolog A, COPII component)
- CCSER1 (coiled-coil serine rich protein 1)
- CANX (calnexin)
- PDLIM5 (PDZ and LIM domain 5)
- RPS8 (ribosomal protein S8)
- HSP90AA1 (heat shock protein 90 alpha family class A member 1)
- RABGEF1 (RAB guanine nucleotide exchange factor 1)
- SP100 (SP100 nuclear body protein)
- THSD4 (thrombospondin type 1 domain containing 4)
- CDK13 (cyclin dependent kinase 13)
- KLF5 (KLF transcription factor 5)
- NT5C2 (5'-nucleotidase, cytosolic II)
- MCU (mitochondrial calcium uniporter)
- PARP14 (poly(ADP-ribose) polymerase family member 14)
- ZCCHC7 (zinc finger CCHC-type containing 7)
- RAP1B (RAP1B, member of RAS oncogene family)
- PATJ (PATJ crumbs cell polarity complex component)
- PDE4D (phosphodiesterase 4D)
- STAT1 (signal transducer and activator of transcription 1)
- JMJD1C (jumonji domain containing 1C)
- ANKHD1 (ankyrin repeat and KH domain containing 1)
- RAB1A (RAB1A, member RAS oncogene family)
- LPP (LIM domain containing preferred translocation partner in lipoma)
- LAMB3 (laminin subunit beta 3)
- TRIM2 (tripartite motif containing 2)
- PDIA3 (protein disulfide isomerase family A member 3)
- USP53 (ubiquitin specific peptidase 53)
- IFRD1 (interferon related developmental regulator 1)
- PRELID2 (PRELI domain containing 2)
- CUX1 (cut like homeobox 1)
- IRF1 (interferon regulatory factor 1)
- MON2 (MON2 regulator of endosome-to-Golgi trafficking)
- CTNNA1 (catenin alpha 1)
- LRRC23 (leucine rich repeat containing 23)
- AP3B1 (adaptor related protein complex 3 subunit beta 1)
- RPL4 (ribosomal protein L4)
- GOLGA4 (golgin A4)
- SHROOM3 (shroom family member 3)
- MYO6 (myosin VI)
- DSG3 (desmoglein 3)
- RPS6 (ribosomal protein S6)
- GPRC5A (G protein-coupled receptor class C group 5 member A)
- SERPINB5 (serpin family B member 5)
- CALB1 (calbindin 1)
- DENND1A (DENN domain containing 1A)
- HSPD1 (heat shock protein family D (Hsp60) member 1)
- TCF12 (transcription factor 12)
- FNDC3B (fibronectin type III domain containing 3B)
- HERC4 (HECT and RLD domain containing E3 ubiquitin protein ligase 4)
- TTC3 (tetratricopeptide repeat domain 3)
- USP15 (ubiquitin specific peptidase 15)
- PLSCR1 (phospholipid scramblase 1)
- PALLD (palladin, cytoskeletal associated protein)
- LARP1B (La ribonucleoprotein 1B)
- STK17A (serine/threonine kinase 17a)
- MTHFD1L (methylenetetrahydrofolate dehydrogenase (NADP+ dependent) 1 like)
- PLAC8 (placenta associated 8)
- IMMP2L (inner mitochondrial membrane peptidase subunit 2)
- AHNAK (AHNAK nucleoprotein)
- TPTEP2-CSNK1E (TPTEP2-CSNK1E readthrough)
- COG5 (component of oligomeric golgi complex 5)
- SLC38A2 (solute carrier family 38 member 2)
- RPS24 (ribosomal protein S24)
- TJP1 (tight junction protein 1)
- PHF3 (PHD finger protein 3)
- NABP1 (nucleic acid binding protein 1)
- FNIP1 (folliculin interacting protein 1)
- SLC9A1 (solute carrier family 9 member A1)
- RHPN2 (rhophilin Rho GTPase binding protein 2)
- SLC5A3 (solute carrier family 5 member 3)
- NPSR1 (neuropeptide S receptor 1)
- IARS1 (isoleucyl-tRNA synthetase 1)
